Organism: Homo sapiens
Source: Harmonizome dataset LINCS L1000 CMAP Signatures of Differentially Expressed Genes for Small Molecules
Set type: small molecule perturbation
Association: gene-small molecule associations by differential expression of gene following small molecule perturbation
Measurement: gene expression by L1000 assay

Increased expression (87):
1060P11.3 ADAMTS5 ADIRF AKR1C3 ANPEP ATF3 BCAM CA1 CA2 CASP1 CAV1 CLCA1 CLDN3 CLEC2B CLIC2 CLU COL15A1 COMP COXFA4L2 CP CPE CRABP2 CSTA DAB2 DENND2D
DFFB DLK1 EDNRA EGFL6 EGFR EGR1 EPAS1 EXPH5 F13A1 FAS FXYD6 GAGE3 GNAI1 GRB7 GREM1 HBB HILPDA HSPA1A IGF1 IGFBP5 IL17RB IL18 ITM2A KRT18 KRT19
KRT8 LCP2 MAN1A1 MAOB MDK MN1 MS4A12 NDRG1 NID2 NT5E OSR2 PAPSS2 PDGFRA PDGFRL PROM1 PRSS21 PTGER4 PTGS1 PTP4A3 RGCC SEMA3C SLC22A4 SLC38A1 SPARCL1 SPINT1
SRD5A1 SSPN ST18 STC1 TENT4A TMEM176B TMSB15A TNFRSF11B VTCN1 WT1 XIST ZBTB35

Decreased expression (58):
- ABAT (4-aminobutyrate aminotransferase)
- ACSL1 (acyl-CoA synthetase long chain family member 1)
- ADCY1 (adenylate cyclase 1)
- ADD3 (adducin 3)
- AGT (angiotensinogen)
- BDH1 (3-hydroxybutyrate dehydrogenase 1)
- BICD2 (BICD cargo adaptor 2)
- BST2 (bone marrow stromal cell antigen 2)
- CARMIL1 (capping protein regulator and myosin 1 linker 1)
- CDC123 (cell division cycle 123)
- CDK5R1 (cyclin dependent kinase 5 regulatory subunit 1)
- CHPT1 (choline phosphotransferase 1)
- CORO1C (coronin 1C)
- CRK (CRK proto-oncogene, adaptor protein)
- CXCL14 (C-X-C motif chemokine ligand 14)
- EDNRB (endothelin receptor type B)
- FKBP11 (FKBP prolyl isomerase 11)
- FOLR1 (folate receptor alpha)
- GNAS (GNAS complex locus)
- GPM6B (glycoprotein M6B)
- GRSF1 (G-rich RNA sequence binding factor 1)
- HSPA14 (heat shock protein family A (Hsp70) member 14)
- HTRA1 (HtrA serine peptidase 1)
- ID1 (inhibitor of DNA binding 1)
- IDI1 (isopentenyl-diphosphate delta isomerase 1)
- IGF1R (insulin like growth factor 1 receptor)
- IGHM (immunoglobulin heavy constant mu)
- LEF1 (lymphoid enhancer binding factor 1)
- MCAM (melanoma cell adhesion molecule)
- MCUR1 (mitochondrial calcium uniporter regulator 1)
- MGP (matrix Gla protein)
- MKNK2 (MAPK interacting serine/threonine kinase 2)
- MYH10 (myosin heavy chain 10)
- NME4 (NME/NM23 nucleoside diphosphate kinase 4)
- NPY1R (neuropeptide Y receptor Y1)
- PIP4K2B (phosphatidylinositol-5-phosphate 4-kinase type 2 beta)
- PITRM1 (pitrilysin metallopeptidase 1)
- PPP3CA (protein phosphatase 3 catalytic subunit alpha)
- PRPF4 (pre-mRNA splicing tri-snRNP complex factor PRPF4)
- PXMP2 (peroxisomal membrane protein 2)
- RCHY1 (ring finger and CHY zinc finger domain containing 1)
- RHOQ (ras homolog family member Q)
- RPS11 (ribosomal protein S11)
- SLC19A2 (solute carrier family 19 member 2)
- SPCS1 (signal peptidase complex subunit 1)
- SRP72 (signal recognition particle 72)
- STAT1 (signal transducer and activator of transcription 1)
- STOM (stomatin)
- STUB1 (STIP1 homology and U-box containing protein 1)
- TCN1 (transcobalamin 1)
- TGFBR2 (transforming growth factor beta receptor 2)
- TMEM47 (transmembrane protein 47)
- TNC (tenascin C)
- UGCG (UDP-glucose ceramide glucosyltransferase)
- WASF3 (WASP family member 3)
- WDR37 (WD repeat domain 37)
- YME1L1 (YME1 like 1 ATPase)
- ZBTB18 (zinc finger and BTB domain containing 18)

Gene set: BRD-K28296557_Akt inhibitor IV_SKMEL28_6.0_h_10.0_um
